Set: Constitutive And Regulated NMDA Receptor Trafficking In HD CHDI117
Species: Mus musculus
Database: Enrichr library HDSigDB Mouse 2021
Set type: gene signatures collected for Huntington's disease research
Resource: https://www.hdinhd.org/

Genes (108):
- Ppp1cb (protein phosphatase 1 catalytic subunit beta)
- Lin7c (lin-7 homolog C, crumbs cell polarity complex component)
- Plcb3 (phospholipase C, beta 3)
- Kif17 (kinesin family member 17)
- Dlg2 (discs large MAGUK scaffold protein 2)
- Ppp3ca (protein phosphatase 3, catalytic subunit, alpha isoform)
- Adcy8 (adenylate cyclase 8)
- Prkcq (protein kinase C, theta)
- Ap2a2 (adaptor-related protein complex 2, alpha 2 subunit)
- Sar1a (secretion associated Ras related GTPase 1A)
- Grin2d (glutamate receptor, ionotropic, NMDA2D (epsilon 4))
- Ppp1r1b (protein phosphatase 1, regulatory inhibitor subunit 1B)
- Cdk5r1 (cyclin dependent kinase 5, regulatory subunit 1)
- Calm1 (calmodulin 1)
- Camk2d (calcium/calmodulin-dependent protein kinase II, delta)
- Gnaz (guanine nucleotide binding protein, alpha z subunit)
- Grm5 (glutamate receptor, metabotropic 5)
- Gnas (GNAS complex locus)
- Adcyap1 (adenylate cyclase activating polypeptide 1)
- Prkaca (protein kinase, cAMP dependent, catalytic, alpha)
- Drd1 (dopamine receptor D1)
- Lin7b (lin-7 homolog B, crumbs cell polarity complex component)
- Sec24d (SEC24 homolog D, COPII coat complex component)
- Prkar1b (protein kinase, cAMP dependent regulatory, type I beta)
- Camk2a (calcium/calmodulin-dependent protein kinase II alpha)
- Grin2b (glutamate receptor, ionotropic, NMDA2B (epsilon 2))
- Adcy1 (adenylate cyclase 1)
- Gnai2 (G protein subunit alpha i2)
- Sec31a (SEC31 homolog A, COPII coat complex component)
- Sar1b (secretion associated Ras related GTPase 1B)
- Ppp1cc (protein phosphatase 1 catalytic subunit gamma)
- Lin7a (lin-7 homolog A, crumbs cell polarity complex component)
- Dlg1 (discs large MAGUK scaffold protein 1)
- Sec24a (SEC24 homolog A, COPII coat complex component)
- Ap2a1 (adaptor-related protein complex 2, alpha 1 subunit)
- Snap25 (synaptosomal-associated protein 25)
- Plcb1 (phospholipase C, beta 1)
- Prkar2b (protein kinase, cAMP dependent regulatory, type II beta)
- Itpr1 (inositol 1,4,5-trisphosphate receptor 1)
- Rack1 (receptor for activated C kinase 1)
- Prkch (protein kinase C, eta)
- Prkci (protein kinase C, iota)
- Ppp3cc (protein phosphatase 3, catalytic subunit, gamma isoform)
- Sec24b (SEC24 homolog B, COPII coat complex component)
- Adcyap1r1 (adenylate cyclase activating polypeptide 1 receptor 1)
- Adcy5 (adenylate cyclase 5)
- Sec23a (SEC23 homolog A, COPII coat complex component)
- Fyn (Fyn proto-oncogene, Src family tyrosine kinase)
- Apba1 (amyloid beta precursor protein binding family A member 1)
- Mib2 (mindbomb E3 ubiquitin protein ligase 2)
- Ptk2b (PTK2 protein tyrosine kinase 2 beta)
- Prkd1 (protein kinase D1)
- Cask (calcium/calmodulin dependent serine protein kinase)
- Itpr3 (inositol 1,4,5-triphosphate receptor 3)
- Prkcz (protein kinase C, zeta)
- Dlg3 (discs large MAGUK scaffold protein 3)
- Cdk5 (cyclin dependent kinase 5)
- Prkce (protein kinase C, epsilon)
- Calm3 (calmodulin 3)
- Plcb4 (phospholipase C, beta 4)
- Src (src proto-oncogene, non-receptor tyrosine kinase)
- Sec24c (SEC24 homolog C, COPII coat complex component)
- Vamp2 (vesicle-associated membrane protein 2)
- Adcy7 (adenylate cyclase 7)
- Gnaq (guanine nucleotide binding protein, alpha q polypeptide)
- Gpsm2 (G-protein signalling modulator 2 (AGS3-like, C. elegans))
- Adcy4 (adenylate cyclase 4)
- Capns1 (calpain, small subunit 1)
- Ap2b1 (adaptor-related protein complex 2, beta 1 subunit)
- Htt (huntingtin)
- Grin1 (glutamate receptor, ionotropic, NMDA1 (zeta 1))
- Calm2 (calmodulin 2)
- Ap2s1 (adaptor-related protein complex 2, sigma 1 subunit)
- Itpr2 (inositol 1,4,5-triphosphate receptor 2)
- Sec31b (SEC31 homolog B, COPII coat complex component)
- Grin2a (glutamate receptor, ionotropic, NMDA2A (epsilon 1))
- Exoc4 (exocyst complex component 4)
- Prkcg (protein kinase C, gamma)
- Sec13 (SEC13 homolog, nuclear pore and COPII coat complex component)
- Grin2c (glutamate receptor, ionotropic, NMDA2C (epsilon 3))
- Prkd3 (protein kinase D3)
- Prkcd (protein kinase C, delta)
- Ap2m1 (adaptor-related protein complex 2, mu 1 subunit)
- Prkar2a (protein kinase, cAMP dependent regulatory, type II alpha)
- Ptpn5 (protein tyrosine phosphatase, non-receptor type 5)
- Prkca (protein kinase C, alpha)
- Dlg4 (discs large MAGUK scaffold protein 4)
- Gnai3 (G protein subunit alpha i3)
- Csnk2a1 (casein kinase 2, alpha 1 polypeptide)
- Gnao1 (guanine nucleotide binding protein, alpha O)
- Gnai1 (G protein subunit alpha i1)
- Adcy3 (adenylate cyclase 3)
- Capn1 (calpain 1)
- Plcb2 (phospholipase C, beta 2)
- Ppp1ca (protein phosphatase 1 catalytic subunit alpha)
- Sec23b (SEC23 homolog B, COPII coat complex component)
- Prkar1a (protein kinase, cAMP dependent regulatory, type I, alpha)
- Camk2b (calcium/calmodulin-dependent protein kinase II, beta)
- Prkcb (protein kinase C, beta)
- Prkacb (protein kinase, cAMP dependent, catalytic, beta)
- Stx1a (syntaxin 1A (brain))
- Adcy6 (adenylate cyclase 6)
- Prkd2 (protein kinase D2)
- Camk2g (calcium/calmodulin-dependent protein kinase II gamma)
- Adcy2 (adenylate cyclase 2)
- Csnk2a2 (casein kinase 2, alpha prime polypeptide)
- Adcy9 (adenylate cyclase 9)
- Ppp3cb (protein phosphatase 3, catalytic subunit, beta isoform)
